Gene set: Bimiralisib_NCI-H2347
Species: Homo sapiens
Database: Harmonizome dataset Tahoe Therapeutics Tahoe 100M Perturbation Atlas
Description: Bimiralisib perturbation in NCI-H2347 cell line (Tahoe Therapeutics)
Set type: drug perturbation
Association: gene-drug perturbation associations by differential expression of gene following drug perturbation
Measurement: gene expression by RNA-seq

Increased expression (100):
GAPDH, PABPC1, FBXO32, FTL, EXT1, IFI27, RPS23, RPS12, RPLP2, HSP90B1, RPS8, RPS3, RPS6, HSP90AB1, ALCAM, IFI6, TXNIP, RPS29, ISG15, NPM1, RPS19, EIF1, ZSWIM6, HSP90AA1, RPL37A,
PARP14, GOLGA4, SOX4, RPL23, RPS25, GOLGB1, RPL9, RPS17, RACK1, RPS13, PRRC2C, DSPP, RPS2, IFITM3, RPL8, RPS27, VMP1, RPL5, PLOD2, STAT1, RPS27A, RPL37, IFI16, RPL12, AKAP9,
RPS10, EIF2AK2, SQSTM1, NR3C1, MDM2, WSB1, IFITM1, RPL32, P4HA1, VIM, ENO1, RPL31, RAB11FIP1, FHIT, RPS14, IFIH1, RPL7A, KTN1, RPLP1, PALLD, RAD51B, MGST1, TMF1, RPL19, RPL11,
ELF2, RPL36, MDK, CEP350, CSNK1A1, GPHN, IFIT2, IFIT3, STAT3, ANKRD12, RPL15, RPL7, MX1, RPS15, RPL17-C18orf32, ARHGAP42, BBX, ADAR, GBE1, HLA-B, RHOBTB3, RPS11, BRD2, VCL, RPL21

Decreased expression (100):
ASPH HSPA5 GRB10 ERO1A CCND1 MBOAT2 DCBLD2 FN1 TSC22D2 NAMPT LAMC2 ANXA2 YWHAZ TMSB4X ADAM9 MARCHF6 RAD21 TOP1 TM4SF1 TFG LMO7 PTK2 HMGA1 UBA6 IRF6
PLAU SCD PLEC FNDC3B F3 S100A6 USP3 RBPJ DHX15 ZFAND3 BHLHE40 HNRNPA2B1 KDM3A FAM3C LOC112694756 NPEPPS DYRK1A ARF1 ITGB1 PGK1 COPA CTNNB1 G0S2 POTEF GARS1
RLF SDC4 TMEM123 MAP4K5 OSBPL3 F11R CYRIB PJA2 KDM5B LMAN1 RCOR1 MSMO1 SMURF2 GNB1 CDC73 GNAS MXD1 DHX9 ITCH CRABP2 ITGA3 LAMB3 FLNA PSMD14 FOSL1
APP AREG G2E3 KRT8 STRN3 TBL1XR1 PTPN12 TMSB10 HIF1A ACTN4 SMG7 MSI2 CDK17 NUP58 ACTG1 TP53BP2 CDC50A HNRNPD S100A10 PKM NT5E ELL2 PPARD IQGAP1 ETV5
